# trichostatin A-5511

Organism: Homo sapiens
Source: Harmonizome dataset CMAP Signatures of Differentially Expressed Genes for Small Molecules
Set type: small molecule perturbation
Association: gene-small molecule associations by differential expression of gene following small molecule perturbation
Measurement: gene expression by microarray

Increased expression (100):
ACSBG1, ACSF2, ADD3, ADM, AHNAK2, ALDOC, ARMCX2, BEX4, BLVRA, BMERB1, BTN2A2, CDH18, CEP112, CHST11, CLGN, CRISPLD2, CXADR, CYLD, CYP46A1, DHRS2, DLX2, DNAJC12, DNAJC6, DPYSL4, DUSP10,
EFNA3, EFNB3, ELOVL4, FAM13A, FKBP1B, FN1, FYN, GCHFR, GEM, GLDC, GLRX, GRK5, GTF2B, H1-0, HEY1, IRS2, JAG1, KIF21B, KIF5C, LIMA1, LYST, MAP1B, MLF1, MMD, MXI1,
NAP1L3, NES, NPC1, NRTN, NXN, OSBPL10, OTULINL, PI4K2A, PIK3CD, PLCG2, PLEKHO2, PPARD, PRPH, RAI2, RGCC, RGL1, RGS2, RIPK4, RND1, RPS6KA5, RUNDC3B, SAT1, SELENOP, SERPINB9, SERPINI1,
SH3GL3, SIRT4, SLC30A3, SLC8B1, SMTN, SOX9, ST3GAL5, STON1, STXBP1, SYBU, SYNE3, SYT11, TBXA2R, TENT5C, TMSB15A, TUFT1, TXNIP, UNC119, WDR19, WIPI1, ZCCHC24, ZDHHC11, ZNF10, ZNF204P, ZNF778

Decreased expression (100):
ACKR3 ADNP AKAP8 AP5S1 ARMC6 ATAD2B BANP BCAR3 BRINP3 CBFA2T3 CCND1 CDK5RAP2 CISH CLK1 COIL CTAGE9 CTCF CTDSP1 CYP1A1 DBNDD1 DDX6 DENND2D DKK1 DPM2 EGR3
FAM53B FHOD1 FJX1 GATA3 GTF2I HIRIP3 INHBB INPP5E IRS1 IRX4 IRX5 ITPRID2 KAT2A KCTD15 KEAP1 KMT5B LOXL1 LRFN4 LRP8 LY6G5C MCM9 MEPCE MMACHC MSL1 MTARC1
MYC NCAPH NFKB1 NRIP1 NSMAF NUAK1 P2RY6 PFDN1 PLK1 PLK2 POGK POLR3E PPRC1 PRR7 PTK6 PTPN9 PUS1 RABL3 RASGRP1 SARS2 SETD1B SMAD7 SMAGP SMYD5 SREK1
STAG1 STC2 SUV39H1 TBL1XR1 TCERG1 TGFB3 TLCD3A TMEM268 TPTE TRIB3 TRIM16 TRIM8 TRPS1 TSKU UBXN8 UCK2 UTP20 XBP1 YAP1 ZBTB38 ZHX2 ZIC1 ZMIZ1 ZNF280D ZNF282
